# Netilmicin-40 mg/kg in Saline-Rat-Kidney-14d

Organism: Rattus norvegicus
Source: Enrichr library DrugMatrix
Set type: genes differentially expressed in rat or human cells and tissues after a compound
Resource: https://ntp.niehs.nih.gov/drugmatrix/

Up-regulated or higher (341):
Pgam1, Jtb, RGD1561181, Itpa, Rpl32, Tbc1d2b, Hspa8, Tle5, Agrn, Uqcrh, Tacstd2, Snrpel1, Atp6ap2, Ccl2, Ldha, Etnk1, Tprg1l, Cxcl16, Gabarap, Rps17, Tspan3, Cfl1, Cops4, Serping1, Rpsa,
Dnpep, Copz1, Bgn, Ywhah, Havcr1, Cdkn1c, Scamp2, Cpne8, Ppp2ca, Sdhb, Col6a1, Hmgn3, Lypla2, Slco4a1, Loxl1, Lgals3, Cr1l, Jagn1, Dennd2b, Zfp36l2, Ptger3, Ces1c, Cnp, Phldb1, Rnaset2,
Enpep, Pcbp1, Babam2, P4hb, Sdcbp, Ddx6, S100a16, Cd74, Zfp524, Btf3, Tmed7, Stat3, Psmg1, Prr13, Sostdc1, Sub1, Rpl29, Vim, Use1, Hao2, Micos10, C1qa, Slc31a2, Cltrn, Plau,
Bri3, Samm50, RT1-Da, Nherf1, Ctsh, Cox7b, Spp2, Rps10, Septin4, Txn1, Arhgdib, Dock8, Pacc1, Adamts1, Net1, Lrp2, Lcn2, Vps25, Septin2, Hemk1, Smpd1, Ctsd, Ndufb8, Wsb2, Tspan12,
Tagln2, Prdx1, Pah, Ccdc80, Tmem176a, Atp5mc3, Prodh2, Rerg, Lgals3bp, Ppp1cc, Clns1a, Glul, Serpina10, Clec4a3, Wls, Gja1, Cxcl10, Tnc, Cnn3, Rarres2, Tmed9, Ola1, Rps19, Cp, Capg,
Sh3bgrl3, Nme3, Lamp1, Sparc, Ppp1r18, Txnip, Fat1, Pcolce, Rps8, Polr2g, Rheb, Fgl2, Tmbim6, Rpl10, Cdc50a, Rpl23, Ostf1, Eln, Wipf1, Psma6, Macroh2a1, Calm2, Ctsl, Psmb3, Ythdf3,
Rpl39, Lrpprc, Guk1, Psme1, Mrfap1, Slc25a3, Kdelr2, Snn, Fam76a, Ints14, Atp5po, Anxa5, Minpp1, Apoe, Ctss, Dstn, Rufy1, Selenow, C1h11orf58, Rps6, Acta2, Mgp, Mrpl17, Fblim1, Rab11a,
Sec11a, Ppfibp1, Eef1g, Rack1, Gpx2, Tyrobp, Dcn, Urod, Tpm4, Plin3, Tgm2, Sfpq, Mtarc2, Fhl2, Col18a1, Shisa5, Pttg1ip, Cd44, Ivns1abp, Slc4a11, Prelid1, Akr1b1, Osbpl9, Septin9, Snw1,
Tagln, Ltbp4, S100a4, Atp5pb, Hnrnpa1, Irf7, Ldhal1, Gpnmb, Notch2, Mat2b, Dpp7, Srsf5, Brox, Sulf2, Rbbp7, Hspa2, Sptbn1, LOC302085, Pts, Btg2, Nhej1, Cdc42, Tpt1, Ttyh3, Vdac3,
Nme2, Klf6, Alad, Col4a1, Rps20, Skap2, Itm2c, Id3, Epcam, Swi5, Pgk1, Rps11, Tmem14c, Sae1, Csrp1, Slc38a2, Clu, Spon1, Rhoc, Ifngr1, Psmd2, C1qc, Spp1, Col4a5, Cisd3,
Cxcl11, Derl1, Rtel1, Pdia3, Gnpnat1, Nedd8, Rps3a, Tubb4b, Rraga, Cpq, Tln1, Cd63, Fads1, Smim7, LOC100910973, Grn, Ggh, Aif1, Hsbp1, Rps15, Cnot10, Vdac2, C1qb, Phlda3, Irf2bpl,
Ip6k1, Cltc, Hspa4, Ap2m1, Rbbp6, Zfp36l1, Slc34a2, Slco2b1, Anapc2, Npc2, Exosc4, Eci3, Slc25a10, Tmed10, Churc1, Plac8, St3gal5, Phb2, Col6a3, Acsl4, Rab11fip5, Rb1, Clcnka, Flna, Arl6ip5,
Pgap2, Pawr, Jade1, Dynll1, Fam120a, Igfbp5, Crtap, Prdx2, Plod2, Cox5a, Myh9, Mustn1, C1qbp, Ccl6, Ndel1, Psmc1, Adh1c, Rnpep, Atp1b1, Adam15, Nrep, Rpl10a, Psmb10, Pacsin2, Fam98a,
Anxa1, Spcs3, RT1-DMb, Eif2s1, Serpina3n, Hnrnpk, Arf3, Rab6a, Rpl12, Cib1, Cdkn2c, Nedd4, Selenof, Tcp1, Emc10, Atp5mc2

Down-regulated or lower (259):
Psph, Atp5mc1, Pxmp2, Arl15, Aspa, Calml4, Hand1, Mrps5, Gnptg, Tnfrsf11b, Slco1a8, Slc25a4, Hmga2, Cycs, Krt7, Rnf5, LOC690109, Mif, Rida, Grpel1, Ddit4l, Hexa, Mccc1, Sephs2, Tcea3,
Tbca, Gadd45a, Dao, Rab11fip3, Osgin1, Adhfe1, Prlr, Cryz, Uap1l1, Acss2, Acy1, Scn4a, Clpx, Scoc, Lrpap1, Mdh1, Hmgn1, Kifc1, Tceal9, Tacr1, Nob1, Hrg, Dcxr, Bkgd, Ndufb11,
Cpeb4, Atp5f1d, Macrod1, Camk2n1, Psmd3, Selenbp1, Cela1, Slc38a3, Tmem252, Smad5, Pyroxd2, Proc, Nlrp6, Gsta3, Nptxr, Dusp7, Apcs, Nudt4, Hnmt, Ppp1r1b, Rab3ip, Iah1, Gc, Akr1a1, Nr1h4,
Cisd1, Acadl, Atp6v1a, Rnf19a, Dcun1d5, Acat1, Ltn1, Lactb2, Immt, Ndufa5, Cndp1, Acsm2, Upb1, Ehhadh, Vdr, Clp1, Glyatl2, Auh, Egf, Ren, Selenop, Klk1b3, Ndufa3, Pecr, Slc3a1,
Pabir1, Abhd14b, Atp5f1c, Uqcrc2, Ldhb, Fxyd2, Pth2r, Ermp1, Hacl1, Kmo, Echs1, Hspe1, RGD1564906, Adora3, Sert1, Abhd17c, Pxmp4, Msrb1, Scnm1, Hbs1l, Gpx3, Capn15, Pgrmc1, Vapb, Clta,
Bckdhb, Dnaja2, Ccni, Nt5e, Rbpms2, Wbp1l, Slc17a5, Ethe1, Ldhd, Slc22a12, Ctdsp1, Pdk3, Fahd2a, Ppp1r1a, Prph, Slco1a1, Fam20c, Lgalsl, Kiaa1191, LOC494529, Dusp2, PTHR1, Lamtor2, Pck1, Comt,
Kgd4, Dpys, LOC103690178, Atp5f1a, Espn, Ak2, Umod, Ptgds, Igfbp3, Ugdh, Ddc, Slc25a25, Slc25a30, Ccdc12, Vegfa, Inpp5f, Wdr11, Slc7a12, Ndrg1, Tmem256, Mrps7, Psat1, Khk, Wbp2, Ammecr1l,
Fahd1, Rab29, Fbxo9, Bmal1, Odc1, Kcna2, Cox19, Gstt3, Slc22a2, Rmdn3, Pkp4, Tm9sf1, Gprc5c, Ncbp1, Dhtkd1, Cmbl, Ca2, Slc16a1, Slc39a8, Dab2ip, Atp6v1c2, Ptcd3, Rpl6, Arl1, Aadat,
Gstp1, Slc45a3, Gsta2, Tff3, Acaa1b, Ipmk, Gclm, Sult1c2a, Akr7a3, Chd1l, Ephx2, Ankrd13c, Cdo1, Aldh6a1, Lhpp, Decr1, Mgst1, Inhbe, Fth1, Nit1, Tmem205, Washc3, Degs1, Cth, Glod5,
Anpep, Park7, Pdcd7, Gbe1, Esd, Armc1, Rnf128, Ibsp, Ndufb10, Defb1, G6pc1, Tpcn1, Ubl3, Slc6a18, Popdc2, Grhpr, Dmgdh, Ndufb5, Vps51, Bach1, Plekha1, Marchf6, Rnasek, Kank1, Cyb5a,
Dapk1, Gatm, Eps8l2, Haao, Oplah, Aldh3a2, Acadm, Cxxc5, Gamt
